GSE220520 3 V 7 ETHANOL MOUSE
Mus musculus, Enrichr library RummaGEO DrugPerturbations 2025

Study: GSE220520
Set type: genes differentially expressed after treatment with a drug or compound
Resource: https://rummageo.com/

Up-regulated or higher (1010):
Aars1, Aars2, Abcc3, Abcc4, Abcf1, Abhd15, Abhd6, Abl2, Acadvl, Acat1, Ace2, Acin1, Acsf2, Actr2, Adam11, Adam9, Adamts7, Adap1, Adap2, Adcy2, Adcy6, Adora1, Adra2a, Afdn, Aff1,
Aff4, Aftph, Agpat3, Ahcyl2, Ak2, Akap10, Akap9, Akr1a1, Aldh2, Aldoa, Alkbh5, Als2cl, Amer1, Anapc13, Ankrd11, Ankrd13a, Antxr2, Anxa2, Anxa5, Anxa7, Aox1, Ap1ar, Ap1m1, Ap2a2, Apc,
Apip, Aplp2, Apmap, Apoa4, Apob, Apoc2, Apold1, Arf6, Arfgap1, Arfgef2, Arhgap35, Arhgef11, Arhgef12, Arhgef5, Arid1b, Arl6ip1, Arpp19, Arsa, Asb13, Ascc3, Asdurf, Ash1l, Asxl1, Atg4d, Atp13a3,
Atp2a2, Atp2b1, Atp5me, Atp6v1a, Atp6v1c1, Atp6v1d, Atp9a, Atxn3, Atxn7l3, AU040320, Axin1, B3glct, B3gnt2, Bace1, Bag1, Bbln, Bccip, Bcl10, Bcl2l13, Bcl2l15, Bcl2l2, Bcl7b, Bcl9l, Bcorl1, Becn1,
Bik, Bin1, Birc2, Birc6, Bltp1, Blvrb, Bms1, Bnip5, Bpnt1, Bptf, Brd2, Brip1, Brms1l, Brwd1, Bsg, Btbd9, C1ql4, C2cd2l, C2cd5, C5ar1, Cadm1, Camk2g, Camk2n2, Canx, Capg,
Casp8ap2, Ccar1, Ccdc112, Ccdc12, Ccdc124, Ccdc154, Ccdc181, Ccdc47, Ccdc6, Ccdc88b, Ccdc9, Ccdc92, Ccpg1, Ccser2, Cd63, Cd9, Cdc42bpa, Cdc42bpg, Cdc42ep5, Cdc6, Cdon, Cdyl2, Cebpe, Cebpg, Cecr2,
Cend1, Cep170b, Cflar, Cgn, Cgnl1, Cgrrf1, Chchd6, Chd3, Chd4, Chd8, Chmp3, Chpf2, Chpt1, Clcn3, Clcn4, Cldn12, Clip2, Clk3, Clpb, Clstn3, Cltb, Cltc, Cmpk1, Cmtm4, Cnbd2,
Cnpy4, Coa5, Coa7, Cobll1, Col5a3, Copb2, Coprs, Cops9, Coq3, Cox17, Cox7c, Cpeb4, Cplane1, Cpne1, Cpne8, Cpox, Cpsf2, Cpsf6, Cpt1b, Crat, Creb3l3, Crebbp, Crebrf, Creg1, Creld2,
Crip2, Crk, Crtc2, Cry1, Cryl1, Csde1, Csnk1e, Scp2, Ctif, Ctsb, Ahrr, CYP21A2, Cyp26b1, Dag1, Dand5, Dcaf12, Dcaf5, Dcun1d4, Ddx10, Dennd11, Dennd1b, Dennd4c, Dennd5a, Deptor, Dffa,
Dhrs11, Dhrs7b, Dhx32, Dhx9, Dicer1, Dkk3, Dnah12, Dnaja1, Dnaja2, Dnajb11, Dnajc13, Dnajc14, Dnajc3, Dnajc5, Dock5, Dok5, Drc12, Dspp, Dtnbp1, Dus1l, Dusp22, Dusp3, Dusp4, Dvl2, Dync1h1,
Dync1li2, Dynll2, Dyrk1a, Dyrk2, Eapp, Ecpas, Edem3, Efnb1, Egr2, Lbp, Ehmt2, Eif3a, Eif4g1, Eif4g2, Eif4g3, Eif5, Eloa, Emc1, Emc7, Ensa, Entpd5, Entpd7, Epb41, Epc2, Ephx1,
Erbin, Erc1, Ercc2, Erich4, Esrp2, Esrra, Esrrb, Erf, Etnk1, Etv3, Evi5, Evi5l, Evpl, Exosc2, F11r, Fahd1, Fam131c, Fam13b, Fam168a, Fam199x, Fam20a, Fam20b, Fam241a, Fancm, Fat1,
Fbxl3, Fbxo44, Fbxo46, Fbxo47, Fbxo9, Fbxw11, Fbxw7, Fez2, Fgfr1op2, Fhdc1, Fitm1, Fkbp9, Flcn, Flvcr2, Fmnl2, Fnip1, Fosl2, Foxn3, Foxo4, Frat1, Frmd6, Frs2, Fxr2, Fxyd2, Fzd4,
Fzd5, Fzd6, G0s2, Gabarapl1, Gabpb2, Gabrb3, Gak, Gal3st1, Galk1, Galnt10, Galnt2, Gan, Garem1, Gas2l1, Gata6, Gatad2b, Gclc, Gfm2, Gfod2, Ggnbp2, Ghdc, Ghitm, Gigyf2, Glg1, Gmeb1,
Gmfg, Gnaq, Gnb1, Gnl3l, Gnptg, Gns, Golga3, Golga4, Golga5, Golim4, Gpat3, Gpatch2, Gpbp1l1, Grin3b, Grip1, Grn, Grpel2, Gss, Gtf2h5, Gtf2ird1, Gsr, Gxylt1, H6pd, Hacd1, Hadha,
Hapstr1, Hcfc1, Hdac11, Hdlbp, Hectd1, Hectd4, Heg1, Herc1, Herc2, Hexa, Hexim1, Hif1an, Hipk1, Hipk2, Hipk3, Hivep1, Hmbox1, Hmgn5, Hmgxb4, Hnf4a, Hnrnpm, Hnrnpu, Hnrnpul2, Hook1, Hpse2,
Hr, Hsd17b4, Hspa4, Hspa9, Htr2b, Huwe1, Hyal2, Iba57, Icam1, Icmt, Ifitm5, Ifrd2, Ift20, Igf2r, Igip, Igsf11, Igsf5, Ikbkg, Ildr2, Ilrun, Inhbc, Inhbe, Insig2, Ipmk, Irak3,
Itgb1bp2, Itgb5, Itih6, Itpkc, Itpr2, Jade1, Jmy, Kank1, Kank4, Kansl2, Kcmf1, Kctd15, Kctd21, Kdm4a, Kdm5c, Kdm6b, Khnyn, Kif13b, Kif16b, Kif1c, Kif21a, Kifc3, Klf9, Klhdc10, Klhdc3,
Klhl24, Kmt5a, Kmt5b, Kremen1, Krt10, Krt222, Krt23, L3hypdh, Lamb3, Laptm4b, Larp4, Lcor, Ldlrap1, Leprot, Lgals1, Lnx2, Lonp1, Lonrf3, Lrp6, Lrrc45, Lrrc58, Lrrfip2, Lrrtm2, Lsm11, LTO1,
Ly6d, Lysmd3, Maff, Mafg, Mafk, Bap1, Magi3, Man1a2, Man1b1, Maneal, Map3k1, Map3k11, Map3k14, Map4k4, Mapda, Mapk6, Mapk8, Mapkapk2, Marchf6, Marchf9, Marco, Marveld2, Mast2, Matn2, Mbd6,
Mbnl1, Mbtps1, Mea1, Mecp2, Mertk, Mettl14, Mex3c, Mex3d, Mfap3l, Mfn1, Mia3, Mical3, Micu1, Mideas, Midn, Mief2, Mink1, Mlec, Mmd2, Mnt, Mogat1, Mon2, Morf4l2, Mrpl21, Mrps21,
Mrps33, Mrps6, Msantd4, Msl2, Psap, Mthfd1l, Mtif3, Mvp, Mxd1, Myd88, Myh9, Myo1c, Mypop, Myrf, Naa25, Nacc2, Nars1, Nasp, Ncbp2, Ncbp3, Nck1, Ncoa1, Ncor1, Ndufa1, Ndufa3,
Ndufb4, Ndufs2, Ndufs5, Ndufs6, Nectin1, Nek7, Nek9, Net1, Neurl1a, Nfe2l1, Ngly1, Nhej1, Nkx3-1, Nlgn3, Notch2, Npepps, Npnt, Nr2c2, Nrdc, Nrde2, Nrg1, Nsrp1, Ntrk3, Nup98, Nupr1,
Nutf2, Oaz2, Obsl1, Ogdh, Or10c1, Ormdl3, Os9, Osbpl11, Osbpl2, Ost4, Otud7b, Otulin, Oxr1, Oxsr1, P3h2, P4ha2, P4hb, Paip2, Pak1ip1, Pals1, Pals2, Papola, Pard3, Pard3b, Pard6b,
Pbdc1, Pbrm1, Pbxip1, pc, Pcdh1, Pcnt, Pcsk5, Pcsk6, Pcsk7, Pdcd4, Pde4d, Pdgfc, Pdhx, Pdp2, Pebp1, Peds1, Pex11a, Pfkl, Pfkm, Pgam2, Pggt1b, Phactr4, Phex, Phf10, Phf14,
Phf23, Phf3, Phospho1, Pih1d2, Pik3c3, Pin4, Pip4k2c, Pitpnm2, Pkdrej, Pkp1, Pkp4, Plaa, Plcl2, Plec, Plekha1, Plekhb2, Plekhf1, Plekhg5, Plin2, Plin3, Pllp, Plod1, Pnpla8, Pogk, Polr2h,
Polr3b, Pon2, Ppara, Pparg, Ppfibp2, Ppl, Ppm1a, Ppm1g, Ppm1l, Ppp1r12b, Ppp1r15b, Ppp1r21, Prap1, Prdm10, Prickle3, Prkaa1, Prkar2a, Proca1, Prr16, Prrt3, Prune1, Psd3, Psmc4, Psmc5, Psmd13,
Psme4, Ptdss1, Ptges3, Ptpn11, Ptpra, Ptprj, Ptprk, Ptpro, Pxmp4, Pyroxd2, Rab11fip1, Rab11fip4, Rab13, Rab3gap2, Rabep1, Rabep2, Rabgap1, Ranbp10, Ranbp2, Rap1a, Rapgef2, Rara, Rasa1, Rbm15, Rbm19,
Rbm47, Rbmx2, Rc3h1, Rel, Rest, Retsat, Rexo2, Rffl, Rgs14, Rhbdf1, Rhbdf2, Rheb, Rhobtb2, Rida, Rilpl1, Rims2, Ring1, Riok3, Ripk4, Rlim, RNASE2, Rnf10, Rnf19a, Rnf214, Rnf24,
Ro60, Rock1, Rora, Rragc, Rragd, Rrbp1, Rtf2, Rtl4, Rtn4rl1, Rufy4, Rusc1, S100a8, S1pr2, Sack1g, Sall2, Samd8, Saraf, Sars1, Sart3, Sbno1, Scrib, Sdf2, Sdsl, Sec11a, Secisbp2,
Selenov, Sem1, Sema4b, Septin11, Sertad1, Sertad2, Sertad3, Setd1a, Setd1b, Setd2, Sfr1, Sgms1, Sh3bp2, Sh3pxd2b, Skap2, Slc11a2, Slc16a7, Rfc1, Slc1a2, Slc22a3, Slc22a7, Slc25a26, Slc25a34, Slc26a1, Slc27a4,
Slc2a1, Slc30a1, Slc35e3, Slc37a3, Slc39a4, Slc39a7, Slc4a4, Slc51b, Slc66a1, Slc6a13, Slc8b1, Slc9d1, Slf2, Slmap, Sltm, Slu7, Smarca4, Smarcc1, Smc1a, Smc6, Smcr8, Smim13, Smlr1, Snap23, Snapc5,
Snrpg, Sntg1, Snx12, Snx29, Snx33, Sowahb, Sowahc, Sox6, Sp1, Sp3, Spag9, Spata3, Spmip7, Spop, Sppl2a, Sptan1, Sptbn1, Sptlc1, Sqstm1, Src, Srcap, Srrt, Srxn1, Ss18l1, Ssh1,
Ssx2ip, Stam, Stard3, Stat3, Stat5a, Stk36, Ston2, Strbp, Strn, Stx2, Stxbp5, Sucla2, Sulf2, Supt5, Syne3, Syngr4, Synpo, Syt12, Tab3, Tacc2, Taf15, Taf2, Taf7, Tanc2, Tango6,
Taok1, Tbc1d20, Tbca, Tcf20, Tdg, Tdrp, Tenm3, Tent4b, Tesk1, Tex2, Tex30, Tfap4, Tfe3, Thoc5, Thrap3, Timm29, Tle3, Tlr5, Tm4sf4, Tm9sf3, Tmcc3, Tmed1, Tmed4, Tmed9, Tmem11,
Tmem141, Tmem176b, Tmem198, Tmem51, Tmem64, Tmem82, Tmem95, Tmprss2, Tmx1, Tnfrsf12a, Tnk1, Tnks2, Tnpo2, Tnrc6b, Tns2, Tomm7, Top2b, Top3a, Topors, Tpd52, Tpgs1, Tpm2, Tpr, Traf2, Traf3,
Traf4, Trappc10, Trip11, Trip12, Trip4, Trpv6, Tsc1, Tsga10, Ttc3, Tuba8, Tubb6, Tvp23b, Txn1, Txndc17, Txnrd1, Ubap1, Ube2k, Ube2o, Ube2z, Ubr4, Ubr5, Ubtd1, Uchl5, Ugdh, Uggt1,
Uhmk1, Unc119, Unc119b, Unc79, Ung, Upf2, Upf3a, Uprt, Uqcrb, Usf1, Usf3, Usp10, Usp15, Usp19, Usp25, Usp28, Usp32, Usp34, Usp35, Usp4, Usp47, Usp7, Usp9x, Vamp8, Vapb,
Vcl, Vcp, Virma, Vps11, Vps13c, Vps13d, Vps18, Vps26c, Vti1b, Vwa3b, Vwa8, Vwf, Wapl, Wasf1, WASHC2C, Wdfy3, Wdr59, Wdr7, Wdr70, Wdr73, Wdtc1, Wfdc2, Wwc1, Wwtr1, Yap1,
Ykt6, Ypel5, Yy1, Zbtb10, Zbtb20, Zbtb21, Zbtb22, Zbtb43, Zbtb7a, Zbtb7b, Zcwpw1, Zfand3, Zfhx3, Zfp106, Zfp143, Zfp354c, Zfp385a, Zfp512b, Zfp516, Zfp518a, Zfp652, Zfp91, Zfr, Zfyve1, Zfyve16,
Zhx3, Zkscan1, Zkscan5, Zmym3, Zmym4, ZNF688, Zranb2, Zrsr2, Zswim4, Zswim8
